Gene list: CRCGN017_MCF10A.TP53.M_24H:P22
Species: Homo sapiens
Database: Harmonizome dataset Carcinogenome Chemical Perturbation Carcinogenicity Signatures
Description: benzo[k]fluoranthene 100.99 um perturbation at 24 h in MCF10A.TP53.M (Carcinogenome)
Set type: small molecule perturbation
Association: gene-small molecule perturbation associations by differential expression of gene following small molecule perturbation
Measurement: gene expression by L1000 assay

Increased expression (28):
HBA1, ABCC5, SPAG4, CNRIP1, FZD1, TIPARP, SNX11, HBB, OLFML2B, PAFAH1B1, RBP4, MYL9, DENND2D, CAPN1, STK10, DBI, CRLF3, ATP6V1G1, CEACAM5, DHDDS, TAF7, MAP3K6, SRP9, LYZ, CEACAM6,
CASP7, EBF2, CRYAB

Decreased expression (24):
- PUF60 (poly(U) binding splicing factor 60)
- KIF14 (kinesin family member 14)
- NVL (nuclear VCP like)
- KDM3A (lysine demethylase 3A)
- SCRIB (scribble planar cell polarity protein)
- COPS7A (COP9 signalosome subunit 7A)
- GPAA1 (glycosylphosphatidylinositol anchor attachment 1)
- PAFAH1B2 (platelet activating factor acetylhydrolase 1b catalytic subunit 2)
- CBX8 (chromobox 8)
- SOX5 (SRY-box transcription factor 5)
- CHD1L (chromodomain helicase DNA binding protein 1 like)
- PFN1 (profilin 1)
- CHORDC1 (cysteine and histidine rich domain containing 1)
- FLT4 (fms related receptor tyrosine kinase 4)
- AKR1D1 (aldo-keto reductase family 1 member D1)
- FABP1 (fatty acid binding protein 1)
- EXOSC4 (exosome component 4)
- SPAG6 (sperm associated antigen 6)
- ITGB1BP2 (integrin subunit beta 1 binding protein 2)
- BCHE (butyrylcholinesterase)
- ATF7 (activating transcription factor 7)
- ZNF7 (zinc finger protein 7)
- PRUNE2 (prune homolog 2 with BCH domain)
- PIK3C2G (phosphatidylinositol-4-phosphate 3-kinase catalytic subunit type 2 gamma)
